testosterone_mouse_submandibular glands from BALB/c females_GDS1833_ligand:53
Mus musculus, Enrichr library Ligand Perturbations from GEO

Study: GDS1833
Set type: genes differentially expressed after treatment with a ligand
Resource: http://www.ncbi.nlm.nih.gov/geo/

Up-regulated or higher (306):
Bbln, Atp5mj, 2410002F23Rik, Aamp, Acss1, Acta2, Actg1, Akr1a1, Aldoa, Amy1, Ank3, Anxa1, Anxa2, Apod, Apoe, Arf1, Arpc1b, Arpc3, Atox1, Atp5c1-ps, Atp5f1e, Atp5if1, Atp6v0b, Atp6v0c, Atp6v0e,
Atp6v1e1, Atp6v1g1, B2m, BC031181, Bglap2, Bglap3, Bsg, Grcc10, C1qc, Calm2, Ccdc12, Ccl8, Cd14, Cd59a, Cd63, Cd9, Cfd, Chchd10, Chia1, Ciao2a, Clic1, Cmas, Cnn1, Cnpy2, Cox17,
Cox5b, Cox6a1, Cox7a2, Cox7b, Cox7c, Crisp1, Crisp3, Csf1r-ps, Csrp1, Csrp2, Cst3, Cstb, Ctsd, Ctsh, Cyc1, Cyp2b10, Cyp2c39, Cyp2e1, Cystm1, Mydgf, Ddah2, Dnaaf10, Dnase1, Dpm3, Dscaml1,
Dynll1, Dynll2, Edf1, Eef1d, Egln2, Eif1, Eif3k, Eif4g3, Elob, Erh, Fkbp11, Fkbp2, Fkbp5, Fkbp8, Fth1, Furin, Fxyd3, Gabarap, Gadd45a, Gapdh, Gfra3, Ggh, Glmp, Glrx, Gm10221,
Rps18-ps6, Gm15772, Ftl1-ps2, Rpl27a-ps4, Gm7367, Gnai2, Gng5, Gpd1, Gps1, Gpx4, Grina, Gsto1, H2-Aa, H2-T13, H2-D1, H2-K1, H2-K2, H2-L, H2-Q2, H2-Q7, Hbb-b1, Hbb-b2, Hgs, Hint1, Hk1,
Hp, Id2, Ifi27, Ifi27l2a, Ifitm3, Inpp5j, Isg20, Jkamp, Kdelr1, Klk1b11, Klk1b21, Klk1b3, Klk1b4, Klk1b8, Krt7, Krt8, Krtcap2, Lamp2, Lamtor2, Lamtor4, Lamtor5, Laptm4a, Lcn2, Lgals1, Lgals3,
LOC100045848, LOC100504882, LOC674800, Lrba, Ly6c1, Lyz2, Man2b1, Manf, Map1lc3a, Mcee, Med28, Mfge8, Mien1, Mt1, Mt2, MARC2, Mup3, Mup4, Myh11, Myl12a, Nans, Ndufa7, Ndufa8, Ndufb11, Ndufb2,
Ndufb6, Ndufb7, Ndufb8, Ndufc1, Ndufv3, Ngf, Nop10, Nucb2, Nudt4, Nupr1, Oaz1-ps, Pdcd5, Pdgfa, Pdia6, Pfdn6, Gpi1, Pigr, Plp2, Polr2f, Pomp, Postn, Ppib, Prdx1, Prdx5, Prb1b,
Prss23, Psma2, Psma6, Psma7, Psmb1, Psmb3, Psmb6, Psmd3, Ptgds, Ptgr1, Ptms, Rabac1, Rack1, Rbbp7, Retreg1, Rnaset2a, Rnf5, Romo1, Rpl10a, Rpl13, Rpl21, Rpl22l1, Rpl28, Rpl36, Rpl37,
Rpl37a, Rpl41, Rpl7a, Rplp0, Rplp1, Rps10, Rps15a, Rps16-ps2, Rps19, Rps2, Rps23, Rps26, Rps27a, Rps27rt, Rps5, Rps7, S100a1, S100a11, Sar1b, Sbds, Scgb1b27, Sdhb, Sdhc, Sdhd, Sec11a,
Sec61b, Sem1, Serpinb6a, Sf3b6, Sgk1, Slc25a4, Slc60a1, Smdt1, Smr2, Smr3a, Snrpb, Snrpd2, Sod1, Sparc, Spg21, Spp1, Sprr1b, Srpra, St6galnac2, Stx7, Tagln, Tagln2, Tbc1d10a, Tbca, Tceal9,
Tfcp2l1, Thbs1, Timm13, Timp3, Tmed9, Tmem176a, Tmem176b, Tmem205, Tmod3, Trappc2l, Trappc4, Tsc22d1, Tspo, Tuba1a, Tuba1b, Tuba1c, Ubl5, Ufc1, Upp2, Uqcr10, Uqcr11, Uqcrc1, Uqcrh, Uqcrq, Vamp8,
Vegfa, Wbp1, Wfdc18, Xbp1, Yipf3, Zwint

Down-regulated or lower (294):
St3gal4 Arpc2 Pabpc1 Pcyox1 Sec11c Sypl1 Aco2 Cct4 Clk1 Tab2 Asns Elavl1 Ero1b M6pr-ps Erdr1x Fxyd2 Selenof Ssr3 Aass Eif4a2 Ca12 Tra2b Tspan13 Golph3 Eeig1
Rin2 Klk1b16 Atp5mk Tmx1 Ap3d1 Dync1h1 Atp1b3 Nab1 Pcbp2 Eif3d Eif2s3x Cox6c A630038E17Rik Acadm Vps4b Nfib Bpifa2 Ca2 Abcd3 Bcl2l2 Lman1 Acsl5 Bzw1 Arf4 Tmem119
Slc25a36 Rere Rhoq Hsph1 Prkar1a Ca3 Abce1 Ptp4a1 Gm6570 Cmpk1 Btg1 Zfp36l1 Gnas Ss18 Ybx1 Txndc16 Glrx3 Igkj1 Hspa9 Nomo1 Tmem123 Plet1 Tspan7 Rps3 Maged1
Arpc1a Glycam1 Atp11a Cab39 Wls Tcn2 Uqcrc2 Eif3g Tent5c Eef2 Hnrnpl Pum2 Pdia3 Acaa2 Ywhaz Egfbp2 Sar1a Anapc5 Mrfap1 Tlcd4 Ndufs2 Vps54 Sec31a Cdo1 Ran
Hspa1b Zfand5 Pdcd4 Dld 4833439L19Rik Ccdc6 Rrbp1 Fkbp4 Rpl6 Ppp1cb Gjb2 Ssx2ip Stk39 Rad21 Igkc Naca Egln1 Kitl Cnbp Zfand6 Mcl1 Api5 Clic4 Shroom3 Tmx2
H2bc4 Chpt1 Oat Serp1 Rpl19 Eif4a3 Acadl Tspan12 GM19286 Slc12a2 Hspa5 Gne Ginm1 Slc72a1 Hdlbp Lmo7 Lamp1 Ahcyl1 Myh9 Pnrc2 Cd164 Trp53inp2 Tmed7 Ctsl Sh3bgrl
Rpl5 Atp1b1 Hspa8 Prol1 Eif3j1 Copb2 Rdx Aldh7a1 Ergic1 Bltp2 Azin1 Hnrnpm Copa Cul3 Dynlt1a Hsp90b1 Clptm1l Ndufv2 Gcdh Ei24 Mia2 Sf3a2 Gm14326 Eef1a1 Marchf6
Hsp90ab1 Atp2a3 Atp13a3 Nipsnap2 Cpt1a Stard7 Tram1 Yipf5 Ythdf1 Ss18l2 Mat2b Rps3a1 Gm11353 Cnih1 Aldh2 Atp5po Klk1b5 Rps24 Pcbp1 GM20341 Rbbp4 Cog6 Rsrp1 Mucl2 Pcna
Mdh2 Sec16a Cnn3 Hnrnph1 Perp Actr3 BC004004 H3f3b Tnpo3 Ppp1r15b H6pd Hif1a App Pgrmc1 Dsp Bmi1 Klk1b1 Gorasp2 Pkp4 Psme4 Ube2g1 Myl12b Dusp6 Dstn Pdia4
Rpn2 Cript Ctnnb1 Phlda1 Eno1b Bckdhb Ubb Rps11 Gspt1 Rhpn2 Oxct1 Psmd7 Cpd Atp5f1a Klk1b22 Ca6 Cct5 Mcfd2 Scamp1 Mup5 Matr3 Fyttd1 Cltc Fam3d Macf1
Cd24a Ap1ar Pla2g12a Eif3c Mycbp2 Elf5 Uqcrb Tob1 Tmed10 Degs1 Scd1 Strap Ndufs1 Arfgef1 Klk1b26 Lrrc59 Ndufa5 Uba5 Idi1 Scd2 Calm1 Copz2 Top1 Esrp1 Rnf141
C78339 Fam120a Ccnl2 Chchd3 Nckap1 Nnt Chd4 Klk1b9 Acly Gm11847 Tnrc6a Ccni Ddost Klk1 Tpt1 Chordc1 Foxa1 Suclg2 Kcnn4
